Gene list: AZD-7648_SNU-1
Species: Homo sapiens
Database: Harmonizome dataset Tahoe Therapeutics Tahoe 100M Perturbation Atlas
Description: AZD-7648 perturbation in SNU-1 cell line (Tahoe Therapeutics)
Set type: drug perturbation
Association: gene-drug perturbation associations by differential expression of gene following drug perturbation
Measurement: gene expression by RNA-seq

Increased expression (100):
- PDE4D (phosphodiesterase 4D)
- CITED2 (Cbp/p300 interacting transactivator with ED-rich tail 2)
- RPS6 (ribosomal protein S6)
- RPS8 (ribosomal protein S8)
- HDAC9 (histone deacetylase 9)
- FER1L6 (fer-1 like family member 6)
- HSP90AA1 (heat shock protein 90 alpha family class A member 1)
- MKI67 (marker of proliferation Ki-67)
- MACROD2 (mono-ADP ribosylhydrolase 2)
- RPS3 (ribosomal protein S3)
- ANXA1 (annexin A1)
- BRD2 (bromodomain containing 2)
- SYNE2 (spectrin repeat containing nuclear envelope protein 2)
- BMP10 (bone morphogenetic protein 10)
- ZNF608 (zinc finger protein 608)
- PPP1R15A (protein phosphatase 1 regulatory subunit 15A)
- RPS2 (ribosomal protein S2)
- PPP3CA (protein phosphatase 3 catalytic subunit alpha)
- DUSP4 (dual specificity phosphatase 4)
- CENPF (centromere protein F)
- APLP2 (amyloid beta precursor like protein 2)
- SPTBN1 (spectrin beta, non-erythrocytic 1)
- RPL14 (ribosomal protein L14)
- MYO5C (myosin VC)
- SOX9 (SRY-box transcription factor 9)
- RPS17 (ribosomal protein S17)
- RPL37A (ribosomal protein L37a)
- HSPA8 (heat shock protein family A (Hsp70) member 8)
- RRM2 (ribonucleotide reductase regulatory subunit M2)
- LOC102724023 (glutamine amidotransferase class 1 domain containing 3B)
- RFC3 (replication factor C subunit 3)
- H1-4 (H1.4 linker histone, cluster member)
- IFI16 (interferon gamma inducible protein 16)
- INTS6 (integrator complex subunit 6)
- SPATS2L (spermatogenesis associated serine rich 2 like)
- TACC2 (transforming acidic coiled-coil containing protein 2)
- AKAP12 (A-kinase anchoring protein 12)
- PTMA (prothymosin alpha)
- DST (dystonin)
- NAV2 (neuron navigator 2)
- RPL18 (ribosomal protein L18)
- BNIP3 (BCL2 interacting protein 3)
- HNRNPA2B1 (heterogeneous nuclear ribonucleoprotein A2/B1)
- VIM (vimentin)
- SOX6 (SRY-box transcription factor 6)
- EIF4G2 (eukaryotic translation initiation factor 4 gamma 2)
- TOP2A (DNA topoisomerase II alpha)
- SPTAN1 (spectrin alpha, non-erythrocytic 1)
- RPS12 (ribosomal protein S12)
- ALDH1A2 (aldehyde dehydrogenase 1 family member A2)
- EZR (ezrin)
- TM4SF1 (transmembrane 4 L six family member 1)
- ANLN (anillin, actin binding protein)
- ASPM (assembly factor for spindle microtubules)
- MYL6 (myosin light chain 6)
- NFE2L1 (NFE2 like bZIP transcription factor 1)
- RPLP2 (ribosomal protein lateral stalk subunit P2)
- TSC22D1 (TSC22 domain family member 1)
- SMC4 (structural maintenance of chromosomes 4)
- RPL7 (ribosomal protein L7)
- ZSWIM6 (zinc finger SWIM-type containing 6)
- SRRM2 (serine/arginine repetitive matrix 2)
- CALM1 (calmodulin 1)
- CREBBP (CREB binding lysine acetyltransferase)
- ENO2 (enolase 2)
- CEP128 (centrosomal protein 128)
- CORO1C (coronin 1C)
- SPRY1 (sprouty RTK signaling antagonist 1)
- ARHGAP25 (Rho GTPase activating protein 25)
- ASPH (aspartate beta-hydroxylase)
- SPRY2 (sprouty RTK signaling antagonist 2)
- EIF1 (eukaryotic translation initiation factor 1)
- GLI3 (GLI family zinc finger 3)
- TUBB4B (tubulin beta 4B class IVb)
- POTEF (POTE ankyrin domain family member F)
- FAT1 (FAT atypical cadherin 1)
- JUN (Jun proto-oncogene, AP-1 transcription factor subunit)
- MYH9 (myosin heavy chain 9)
- PSMA7 (proteasome 20S subunit alpha 7)
- EEF1G (eukaryotic translation elongation factor 1 gamma)
- ITGA6 (integrin subunit alpha 6)
- RPL9 (ribosomal protein L9)
- ERRFI1 (ERBB receptor feedback inhibitor 1)
- SERPINE1 (serpin family E member 1)
- ANXA3 (annexin A3)
- RPS18 (ribosomal protein S18)
- RPS10 (ribosomal protein S10)
- YWHAH (tyrosine 3-monooxygenase/tryptophan 5-monooxygenase activation protein eta)
- SDK1 (sidekick cell adhesion molecule 1)
- RPL19 (ribosomal protein L19)
- SON (SON DNA and RNA binding protein)
- SEPTIN9 (septin 9)
- AEBP2 (AE binding protein 2)
- BRD4 (bromodomain containing 4)
- RPL36 (ribosomal protein L36)
- DDIT3 (DNA damage inducible transcript 3)
- ATAD2 (ATPase family AAA domain containing 2)
- EPC2 (enhancer of polycomb 2)
- ARPP19 (cAMP regulated phosphoprotein 19)
- LMCD1 (LIM and cysteine rich domains 1)

Decreased expression (100):
- HSPA5 (heat shock protein family A (Hsp70) member 5)
- RBMS3 (RNA binding motif single stranded interacting protein 3)
- HSP90B1 (heat shock protein 90 beta family member 1)
- INPP4B (inositol polyphosphate-4-phosphatase type II B)
- CACNB4 (calcium voltage-gated channel auxiliary subunit beta 4)
- ERO1A (endoplasmic reticulum oxidoreductase 1 alpha)
- NBEA (neurobeachin)
- GOLGA4 (golgin A4)
- TMSB4X (thymosin beta 4 X-linked)
- SCD (stearoyl-CoA desaturase)
- IMMP2L (inner mitochondrial membrane peptidase subunit 2)
- GAPDH (glyceraldehyde-3-phosphate dehydrogenase)
- MINDY2 (MINDY lysine 48 deubiquitinase 2)
- FLNB (filamin B)
- B3GALT1 (beta-1,3-galactosyltransferase 1)
- S100A6 (S100 calcium binding protein A6)
- NFAT5 (nuclear factor of activated T cells 5)
- NF1 (neurofibromin 1)
- ZNF292 (zinc finger protein 292)
- RTN4 (reticulon 4)
- MTHFD1L (methylenetetrahydrofolate dehydrogenase (NADP+ dependent) 1 like)
- CPED1 (cadherin like and PC-esterase domain containing 1)
- RBM39 (RNA binding motif protein 39)
- NFIA (nuclear factor I A)
- ZFAND3 (zinc finger AN1-type containing 3)
- SSBP2 (single stranded DNA binding protein 2)
- TXNRD1 (thioredoxin reductase 1)
- PABPC1 (poly(A) binding protein cytoplasmic 1)
- RBPJ (recombination signal binding protein for immunoglobulin kappa J region)
- EVI5 (ecotropic viral integration site 5)
- ENOX1 (ecto-NOX disulfide-thiol exchanger 1)
- ITGB1 (integrin subunit beta 1)
- ZCCHC7 (zinc finger CCHC-type containing 7)
- ADAM10 (ADAM metallopeptidase domain 10)
- DLG1 (discs large MAGUK scaffold protein 1)
- TBL1XR1 (TBL1X/Y related 1)
- KDM3A (lysine demethylase 3A)
- PNISR (PNN interacting serine and arginine rich protein)
- ANK2 (ankyrin 2)
- NAMPT (nicotinamide phosphoribosyltransferase)
- MSI2 (musashi RNA binding protein 2)
- HDLBP (high density lipoprotein binding protein)
- GARS1 (glycyl-tRNA synthetase 1)
- RHBDD1 (rhomboid domain containing 1)
- LDHA (lactate dehydrogenase A)
- EML4 (EMAP like 4)
- ZBTB20 (zinc finger and BTB domain containing 20)
- MAP3K2 (mitogen-activated protein kinase kinase kinase 2)
- EEF2 (eukaryotic translation elongation factor 2)
- EXOC6B (exocyst complex component 6B)
- PYGB (glycogen phosphorylase B)
- TMEM65 (transmembrane protein 65)
- STAT1 (signal transducer and activator of transcription 1)
- SMYD3 (SET and MYND domain containing 3)
- TNFRSF11B (TNF receptor superfamily member 11b)
- BRWD1 (bromodomain and WD repeat domain containing 1)
- GNAS (GNAS complex locus)
- NUP58 (nucleoporin 58)
- MON2 (MON2 regulator of endosome-to-Golgi trafficking)
- NBAS (NBAS subunit of NRZ tethering complex)
- WSB1 (WD repeat and SOCS box containing 1)
- USP3 (ubiquitin specific peptidase 3)
- TAF1D (TATA-box binding protein associated factor, RNA polymerase I subunit D)
- MATR3 (matrin 3)
- LPP (LIM domain containing preferred translocation partner in lipoma)
- COG5 (component of oligomeric golgi complex 5)
- CAMKMT (calmodulin-lysine N-methyltransferase)
- TCF12 (transcription factor 12)
- GSK3B (glycogen synthase kinase 3 beta)
- SBF2 (SET binding factor 2)
- PGK1 (phosphoglycerate kinase 1)
- SREBF2 (sterol regulatory element binding transcription factor 2)
- NEBL (nebulette)
- NPAS2 (neuronal PAS domain protein 2)
- VPS13A (vacuolar protein sorting 13 homolog A)
- TMEM41B (transmembrane protein 41B)
- PTBP2 (polypyrimidine tract binding protein 2)
- TTC3 (tetratricopeptide repeat domain 3)
- GPHN (gephyrin)
- HSPD1 (heat shock protein family D (Hsp60) member 1)
- PAN3 (poly(A) specific ribonuclease subunit PAN3)
- AHI1 (Abelson helper integration site 1)
- CANX (calnexin)
- FKBP10 (FKBP prolyl isomerase 10)
- IGF1R (insulin like growth factor 1 receptor)
- FBXO11 (F-box protein 11)
- VCL (vinculin)
- QKI (QKI, KH domain containing RNA binding)
- PPP2R2A (protein phosphatase 2 regulatory subunit Balpha)
- DENND1A (DENN domain containing 1A)
- RAB6A (RAB6A, member RAS oncogene family)
- NCOR1 (nuclear receptor corepressor 1)
- AHNAK (AHNAK nucleoprotein)
- IARS1 (isoleucyl-tRNA synthetase 1)
- KHDRBS1 (KH RNA binding domain containing, signal transduction associated 1)
- CDC42BPA (CDC42 binding protein kinase alpha)
- FNDC3B (fibronectin type III domain containing 3B)
- CNOT6L (CCR4-NOT transcription complex subunit 6 like)
- RPLP0 (ribosomal protein lateral stalk subunit P0)
- CRIM1 (cysteine rich transmembrane BMP regulator 1)
